Organism: Mus musculus
Source: Enrichr library RNAseq Automatic GEO Signatures Mouse
Set type: genes differentially expressed between conditions of a GEO RNA-seq study

Up-regulated or higher (248):
1700025G04Rik, 2810459M11Rik, Abcc4, Adap1, Ak2, Akap1, Alg10, Ankrd6, Areg, Arhgap11a, Arhgap20, Arl5a, Asf1b, Atp5mj, Aurkb, B230219D22Rik, Bicd2, Birc5, Brip1, Bub1b, C1ql3, C1qtnf6, CAAA01147332.1, Cables1, Camk2b,
Cast, Cavin1, Ccna2, Ccnb2, Ccnf, Ccr5, Cd7, Cdc6, Cdca3, Cdca8, Cdk1, Cenpe, Cep55, Chaf1b, Chd9, Chek1, Chst2, Cip2a, Ckap2, Ckap2l, Ckb, Cks1b, Cks2, Clmb, Clspn,
Cnbd2, Cnn3, Cnpy2, Coxfa4, Crispld2, Ctla2a, Cyb5a, Ddx17, Cit, Dhrs4, Dna2, Dnah8, Dut, Dync2h1, Dynll1, Dynll2, Dynlt1b, E2f1, E2f2, E2f8, Ect2, Eno3, Epas1, Esco2, Fanci,
Fgl2, Fh1, Fibcd1, Fnta, Foxm1, Frmd4b, Fsd2, Gdf11, Glrx, Gm10171, Gm29216, Gm44629, Gm6637, Gmnn, Gnpda1, Hdac1, Hells, Hopx, Iah1, Igflr1, Igsf23, Il12rb1, Ino80c, Irf1, Irf8,
Isoc2a, Itgb3, Itih5, Itm2a, Kctd12, Kif11, Kif20a, Kif4, Kifc1, Klc3, Knstrn, Kntc1, Kpna1, Kpna2, Lactb, Lad1, Lipa, Lmnb1, Lta4h, Macir, Magt1, Man2b1, Map6, Mcm10, Mcm5,
Mctp1, Me3, Miga1, Mki67, Mlec, Msl3, mt-Co1, mt-Co3, mt-Cytb, mt-Nd4, mt-Nd4l, mt-Nd5, mt-Nd6, Mtrnr2l7, Mxd3, Mxd4, Myl6, Nab2, Narf, Ncapd2, Ncapg, Ncapg2, Ncaph, Ncf1, Ndc80,
Ndrg3, Ndufs2, Nefh, Nek2, Nnt, Nras, Nrp2, Ntn1, Nuf2, Nusap1, Pbrm1, Pbx2, Pccb, Pclaf, Pdzk1ip1, Peli2, Pgk1, Pik3r3, Pimreg, Piwil2, Pkd1l1, Plxnd1, Pole, Pop1, Ppm1b,
Prc1, Psmb1, Ptgir, Ptms, Purb, Pycard, Rab4a, Racgap1, Rap1gds1, Rap2a, Rasgef1a, Rasgrf2, Rhoc, Riok1, Rln3, Rmnd5a, Rpl22l1, Rpn1, Rrm1, Rrm2, Ryr2, Sack1d, Sesn2, Sgo1, Sh3bp5,
Sh3pxd2a, Ska3, Slc25a23, Slc35a1, Slc35d1, Slc35g1, Smc2, Smim10l1, Smo, Snrpa, Sord, Sox4, Spast, Spc24, Spcs3, Sptssa, Srsf1, St3gal5, Stil, Stmn1, Swap70, Sypl1, Sytl2, Tacc3, Tax1bp3,
Tbp, Tcf19, Tex2, Ticrr, Tm6sf1, Tmem254, Tmem50b, Tmsb15l, Tmx3, Top2a, Tpx2, Trpm1, Tubb2a, Tubb2b, Tyms, Ube2h, Uck2, Uhrf1, Unc5cl, Wars1, Wdfy1, Rad51, Zfp273

Down-regulated or lower (250):
Usp11, Ly6a, Rtp4, Lgals3bp, Tbccd1, Glt28d2, Hoxb3, Mitd1, Poli, Fan1, AC133103.2, Ms4a6b, Mdc1, Slco3a1, Irgm1, Daxx, Slfn8, Zfp764, Cbr1, Gbp9, Mrm1, Evi2b, Gm2619, Thap3, H2-T22,
Ifit1bl1, Zbtb21, Ly6c1, Pou6f1, Gm10155, Fam177a2, Dhx58, Slfn2, Parp12, Slfn1, Taf4b, Dennd1a, Oasl2, Dtx4, Ifih1, Usp18, Rnf216, Scml4, Osbpl5, Trub2, Cirbp, Pde7b, Qser1, Phf7, Lclat1,
Phactr4, Zmat1, Mrps18b, Zc3h6, Ifit1, H2-Q6, Atg14, Gnl2, Srp54b, 9930111J21Rik1, Coq4, Csprs, Erdr1x, Aen, Ddit3, Plec, Plekha7, Fech, Pkd1, Asah2, Gpm6b, Zfp945, Sdad1, Harbi1, Cep57l1,
Megf8, Adnp2, Oas1c, Gm6548, Ing5, Trim25, Bst2, Tlr7, Tsr2, Pramel12, Fbxo32, 9930111J21Rik2, Hsh2d, Mnt, Thrb, Axl, Snhg16, RP23-220F20.2, Nlgn2, Tnfsf8, Arrdc3, Phf1, Alg1, Urm1, Gtpbp1,
Nr3c2, Eif2ak2, Tfap4, Arhgef12, Ccdc38, Crebrf, Ifi213, Zfp773, Prg4, Pla2g6, Vcpip1, Gne, Parp9, Slfn5, Ddx24, Rpl12, Tmbim4, Oas1a, Cd55, Zfp110, Sos1, Btbd19, Ddx60, Arhgap24, B4galt5,
Ifi209, Zfp365, Trim34a, Psme2b, Rabepk, Fcrl1, BC094916, H2-T24, Cyb5rl, Brme1, Zfp764l1, Bbs2, Gng12, Nosip, Ms4a6d, Oasl1, Btnl7-ps, Islr, Rab3a, Rabac1, Gm37240, Dnajc17, Gbp10, Fam3b, Arfgef2,
Phf11c, Mcoln2, Fam177a, Dph5, Trim30a, Irf7, Pttg1, Ifit3b, Gpr34, Rell1, Ifi27l2a, Smyd3, Vps54, Pcdhgb2, Srp54a, Igf1r, Ptger2, Fus, Zfas1, Gaa, Mr1, Arhgap39, Eif4a2, BC048403, Gm7609,
Ifit3, Cybb, Mndal, Cep170b, Trim12a, H2-T10, Igkv12-46, Nemp2, Gm4841, Naa20, Fam111a, Gm8369, Xdh, Brms1, Ccrl2, Zc3h7b, Morc3, Tdrd7, Iigp1c, Ly6m, Art3, Gm5421, Dglucy, Hsf1, Rnf213,
Ms4a4c, Trim30d, Stxbp1, Morc2a, Pml, Synj2, Fhip1a, Trmt1, Casp4, Klf6, Herc3, Il6st, Fgd6, Rgs16, Trim14, Chchd5, Ifi203, Zcchc2, Apobec1, Arhgap5, Atp10a, Idua, Dop1b, Atf7ip, Phf11a,
Plac8, Zfp747, Gm12185, Ercc6l2, Rigi, Cmpk2, Gm15433, Trex1, Btbd2, Tbc1d1, Adar, Rdm1, Unk, Fdx2, Ifi206, Prnp, Prkce, Herc6, Rnf31, Xaf1, Irf9, Oas3, GM21967, Usp22, Kcnf1

Gene set: Interferon Attenuates Viral Microenvironment GSE104507 1
Study: GSE104507
